SB 525334
Homo sapiens, Enrichr library Proteomics Drug Atlas 2023

Set type: proteins whose abundance changes after treatment with a compound
Resource: https://www.nature.com/articles/s41587-022-01539-0

Up-regulated or higher (145):
- AFAP1L1 (actin filament associated protein 1 like 1)
- ALAS1 (5'-aminolevulinate synthase 1)
- ANKRD24 (ankyrin repeat domain 24)
- ANO1 (anoctamin 1)
- ARFGEF3 (ARFGEF family member 3)
- ATP2A1 (ATPase sarcoplasmic/endoplasmic reticulum Ca2+ transporting 1)
- AURKAIP1 (aurora kinase A interacting protein 1)
- BCAR3 (BCAR3 adaptor protein, NSP family member)
- C1QBP (complement C1q binding protein)
- CALB2 (calbindin 2)
- CCDC158 (coiled-coil domain containing 158)
- CCDC43 (coiled-coil domain containing 43)
- CCDC91 (coiled-coil domain containing 91)
- CEBPB (CCAAT enhancer binding protein beta)
- CFAP57 (cilia and flagella associated protein 57)
- CHAC1 (ChaC glutathione specific gamma-glutamylcyclotransferase 1)
- CHCHD4 (coiled-coil-helix-coiled-coil-helix domain containing 4)
- CHMP3 (charged multivesicular body protein 3)
- CIAO2B (cytosolic iron-sulfur assembly component 2B)
- COMMD6 (COMM domain containing 6)
- COQ7 (coenzyme Q7, hydroxylase)
- CORO2B (coronin 2B)
- CST6 (cystatin E/M)
- DAP (death associated protein)
- DCAF4 (DDB1 and CUL4 associated factor 4)
- DDT (D-dopachrome tautomerase)
- DLG1 (discs large MAGUK scaffold protein 1)
- DLST (dihydrolipoamide S-succinyltransferase)
- DNAH6 (dynein axonemal heavy chain 6)
- DUSP4 (dual specificity phosphatase 4)
- DUSP5 (dual specificity phosphatase 5)
- DUSP6 (dual specificity phosphatase 6)
- EGR1 (early growth response 1)
- ELOB (elongin B)
- ENO1 (enolase 1)
- EVA1C (eva-1 homolog C)
- F3 (coagulation factor III, tissue factor)
- F8 (coagulation factor VIII)
- FAM110C (family with sequence similarity 110 member C)
- FHIT (fragile histidine triad diadenosine triphosphatase)
- FOSL1 (FOS like 1, AP-1 transcription factor subunit)
- FUNDC1 (FUN14 domain containing 1)
- FZD7 (frizzled class receptor 7)
- GAMT (guanidinoacetate N-methyltransferase)
- GCSH (glycine cleavage system protein H)
- GJB3 (gap junction protein beta 3)
- GLO1 (glyoxalase I)
- GLRX2 (glutaredoxin 2)
- GPT2 (glutamic--pyruvic transaminase 2)
- GPX1 (glutathione peroxidase 1)
- GREB1 (growth regulating estrogen receptor binding 1)
- GTPBP8 (GTP binding protein 8)
- H3C1 (H3 clustered histone 1)
- HBA1 (hemoglobin subunit alpha 1)
- HECW1 (HECT, C2 and WW domain containing E3 ubiquitin protein ligase 1)
- HOXB9 (homeobox B9)
- HSBP1 (heat shock factor binding protein 1)
- IFFO2 (intermediate filament family orphan 2)
- INAVA (innate immunity activator)
- ISCA2 (iron-sulfur cluster assembly 2)
- ITGB8 (integrin subunit beta 8)
- JUN (Jun proto-oncogene, AP-1 transcription factor subunit)
- LAMB3 (laminin subunit beta 3)
- LAMC2 (laminin subunit gamma 2)
- LRFN4 (leucine rich repeat and fibronectin type III domain containing 4)
- MICAL2 (microtubule associated monooxygenase, calponin and LIM domain containing 2)
- MICOS10 (mitochondrial contact site and cristae organizing system subunit 10)
- MIEN1 (migration and invasion enhancer 1)
- MLPH (melanophilin)
- MRAS (muscle RAS oncogene homolog)
- MRPL41 (mitochondrial ribosomal protein L41)
- MRPL51 (mitochondrial ribosomal protein L51)
- MRPL57 (mitochondrial ribosomal protein L57)
- NAV2 (neuron navigator 2)
- NDRG1 (N-myc downstream regulated 1)
- NDUFAF6 (NADH:ubiquinone oxidoreductase complex assembly factor 6)
- NIBAN1 (niban apoptosis regulator 1)
- NRP1 (neuropilin 1)
- NT5E (5'-nucleotidase ecto)
- NUCKS1 (nuclear casein kinase and cyclin dependent kinase substrate 1)
- NUDT14 (nudix hydrolase 14)
- PCLO (piccolo presynaptic cytomatrix protein)
- PDE2A (phosphodiesterase 2A)
- PDGFRL (platelet derived growth factor receptor like)
- PDSS1 (decaprenyl diphosphate synthase subunit 1)
- PLAU (plasminogen activator, urokinase)
- PLAUR (plasminogen activator, urokinase receptor)
- PLEKHH2 (pleckstrin homology, MyTH4 and FERM domain containing H2)
- PLIN2 (perilipin 2)
- PSPH (phosphoserine phosphatase)
- PTPDC1 (protein tyrosine phosphatase domain containing 1)
- PYGB (glycogen phosphorylase B)
- RAB27B (RAB27B, member RAS oncogene family)
- RETREG2 (reticulophagy regulator family member 2)
- RGN (regucalcin)
- RIOK3 (RIO kinase 3)
- RPL26L1 (ribosomal protein L26 like 1)
- RPL27 (ribosomal protein L27)
- RPL34 (ribosomal protein L34)
- RPL37 (ribosomal protein L37)
- RPL37A (ribosomal protein L37a)
- S100A6 (S100 calcium binding protein A6)
- SAXO6 (stabilizer of axonemal microtubules 6)
- SBSN (suprabasin)
- SERPINB8 (serpin family B member 8)
- SERPINE1 (serpin family E member 1)
- SESN2 (sestrin 2)
- SH3BGRL3 (SH3 domain binding glutamate rich protein like 3)
- SKI (SKI proto-oncogene)
- SLC11A2 (solute carrier family 11 member 2)
- SLC25A39 (solute carrier family 25 member 39)
- SLC26A2 (solute carrier family 26 member 2)
- SLC35F3 (solute carrier family 35 member F3)
- SLC7A11 (solute carrier family 7 member 11)
- SNRNP35 (small nuclear ribonucleoprotein U11/U12 subunit 35)
- SNTB1 (syntrophin beta 1)
- SOD1 (superoxide dismutase 1)
- SPCS1 (signal peptidase complex subunit 1)
- STC2 (stanniocalcin 2)
- STEAP2 (STEAP2 metalloreductase)
- STOML1 (stomatin like 1)
- SURF2 (surfeit 2)
- SYNE3 (spectrin repeat containing nuclear envelope family member 3)
- TANGO2 (transport and golgi organization 2 homolog)
- TIMM10B (translocase of inner mitochondrial membrane 10B)
- TLE5 (TLE family member 5, transcriptional modulator)
- TMC5 (transmembrane channel like 5)
- TMSB10 (thymosin beta 10)
- TNFRSF21 (TNF receptor superfamily member 21)
- TNFRSF6B (TNF receptor superfamily member 6b)
- TPM4 (tropomyosin 4)
- TRIB3 (tribbles pseudokinase 3)
- TRMT112 (tRNA methyltransferase activator subunit 11-2)
- TSPAN4 (tetraspanin 4)
- UPP1 (uridine phosphorylase 1)
- USH2A (usherin)
- WHR1 (winged helix repair factor 1)
- XBP1 (X-box binding protein 1)
- YAE1 (YAE1 maturation factor of ABCE1)
- YAP1 (Yes1 associated transcriptional regulator)
- ZFHX2 (zinc finger homeobox 2)
- ZFP90 (ZFP90 zinc finger protein)
- ZKSCAN2 (zinc finger with KRAB and SCAN domains 2)
- ZNF185 (zinc finger protein 185 with LIM domain)
- ZNF431 (zinc finger protein 431)

Down-regulated or lower (143):
BCL6, RNF4, NDUFA8, SYNPO, CBFA2T2, TIMM23, NARF, NDUFS8, CCDC102A, BNIP2, RHBDF1, RHOBTB3, IDI1, SDHC, HPCAL4, NSUN3, WEE1, MTMR4, PRAME, SDHB, TGFB1I1, NOTCH3, RCOR2, FGFBP1, HMGCS1,
NDUFA9, NACC2, ST3GAL6, STYK1, MAP3K12, ZNF428, GATA6, MARCKSL1, SGSH, CISD3, SOX4, SDHA, NDUFS5, ZNF526, C2CD4C, CCNE2, NDUFS7, ZNF174, CELSR2, NDUFA7, CYP24A1, CDK14, FAM111B, GCAT, SCAND1,
NDUFA2, TRAPPC6A, KLHL21, GEMIN2, SCD, SYN1, NDUFS3, NDUFV1, NPDC1, AXIN2, SQLE, MAGEE1, PCSK9, YIF1B, MTERF1, GPATCH3, CCNDBP1, GALNS, LRP10, MYL3, MARK4, KCNK1, LAPTM4A, ZFPM1, ETFDH,
CHST12, BPTF, PEX14, CCAR2, MSRB2, SLC25A38, TRIB1, CYP1A1, BIRC5, CYBRD1, COPS4, METTL17, ESPN, NDUFA12, MXRA7, NDUFS1, CRIP1, MOCS1, ZNF385A, MSMO1, FDFT1, SUPT7L, SEMA3A, KANK2, TOB1,
NES, FAR1, ALDH1B1, CDCA3, CDC25B, HMGCR, NDUFC2, NPHP1, NTHL1, KIAA1210, BMP4, FAM117A, NDUFV3, GLUL, ENTPD7, RALGAPA1, FAM171A2, NEIL1, AHR, F2RL1, LIAS, CAPRIN2, ACO2, INTU, F2R,
BCOR, MARCKS, GPRC5B, FAT1, CDK5RAP1, TMC6, KITLG, ALG3, SH3BGRL2, ALKBH5, NDUFS4, SREBF2, PER1, NDUFA13, BMPR2, RNF26, DPYD, LIX1L
